Gene list: 28d FFB
Species: Rattus norvegicus
Database: Enrichr library TG GATES 2020
Set type: genes differentially expressed in rat or human cells and tissues after a compound
Resource: https://toxico.nibiohn.go.jp/english/

Genes (1917):
Cyp2f4, Myh7b, Inhba, C8a, Slc38a10, Dpp4, Tbc1d14, Mrpl35, Pxmp4, Nherf2, Akr7a3, Myo16, Utp14a, Fpgs, Cyp1a2, Lamc2, Idh3g, Ptprd, Enc1, Kif20b, Lcnl, Caprin1, Aldoa, Ca14, Nif3l1,
Afp, Cetn4, C8g, Asb5, Ndufs1, Cep70, Cap2, Esr1, Zfand2a, Trmt1, Dhrs7, Fn3k, Gale, Pitrm1, Stat3, Cav2, Fkbp5, Stip1, Slc22a5, Wdtc1, Pdxkl1, Nudt2, Adgrv1, Mlycd, Creld1,
Crem, Glyat, Slc18a1, Rasgrp2, Patj, Inpp1, Trit1, Thap3, Scn1b, Adrm1, Slc6a20b, Dcxr, Zmynd11, Acot8, Ppa1, Rgs16, Bkgd, Snupn, Islr, Rbl2, Abca3, Rpp21, Hspbap1, Hsd17b4, Rad51b,
Slc25a42, Ugp2, Cyp4b1, Ttc8, Rpia, Cadps2, Dnajc2, Fcmr, IGHM, Utp20, Nmt1, Slc22a25, Gcdh, Tmem123, Abi3bp, Srd5a1, APOO-PS, Abhd16a, Exoc3l2, Ptpa, Agpat3, Sec61a2, Hddc2, Rcn2, Phtf1,
Cxcr3, Il11ra1, Serpina6, Tmem62, Rangrf, Adipor2, GM50478, Adora1, Klf9, Enpp3, Acbd6, Wipf1, Ethe1, Xpnpep2, Clasp1, Psmd4, Dennd2d, Il18bp, Mab21l3, Cops9, Parm1, Srsf6, Ppox, Nat8, Slc25a4,
Cltb, Stk24, Cd302, C1qc, Iars1, Coq6, Unc5b, Scrn3, Ces1c, Apoc4, Pimreg, Lhx2, Mgat4b, Mmp19, Pprc1, Pip4p2, Mapk4, Mest, Thbd, Sh3bp4, Trappc5, C4bpa, Slc25a21, Slc30a1, Akr1c1,
6430548M08Rikl, Dcn, Hopx, Apoc2, Khdrbs3, Itga7, Jam2, Ptgfrn, Hsd11b1, Hmgcl, Slc16a6, Rpusd4, Znrd2, Ep400, Ppm1h, Crip2, Thg1l, Acad10, Rprm, Prrc2a, Scd, Srsf9, Sorl1, Tubb6, Nup205,
Cep68, Smo, Slc26a1, Psmd12, Zfp385b, Slx9, Catsper2, Tmem160, Svbp, Corin, Psma1, Rrp12, Tcf21, Nudt4, Fkbp3, Agmat, Zmym4, Abitram, Shank2, Spin2b, Cyp3a23-3a1, Fcna, Dhtkd1, Aig1, Echdc1,
Tfpt, Klhl25, Bace2, Rtn4, Hnf1a, Dcaf6, Ankrd28, Chchd10, Ltbp4, Arsb, Zbtb44, Fabp3, Gspt2, Fbxo46, Mllt3, Pdzrn3, Nrg1, Itgb2, Rcn1, Cfh, RGD1559600, Alg9, Snx10, Josd1, Klhl22,
Odf2l, IRGM1, LOC120102855, B3galt4, Fetub, Syf2, Metap1d, Pah, Afm, Siah1, Yars1, Lonp2, Ceacam1, Ift54, Slc28a2, Zfp511, Pex19, Nox4, TCPM1, Dennd6b, Eef1akmt2, Slc10a2, Pld1, Mrpl49, Aldh3a2,
Nmd3, Cox15, Cgn, Psmc2, LOC100911671, Sds, Ube2h, Dll1, Plekhb2, Tmem63a, Abcc2, Il1r1, Cul4b, Nfkbiz, Ass1, Trmt6, Scpep1, Exph5, LOC102547700, Nipal2, Chmp4c, Parvb, Cldn14, Bmp5, Mrps34,
Smyd5, Vps26a, Hspb1, Actmap, Zfp703, Gchfr, Acot4, Crat, Serpinb9, Atp13a5, C7h19orf25, Creb3, Klf2, Xiap, Ablim3, Gpld1, Cxxc1, Ugt2b34l1, Zhx2, Mad1l1, Slc16a10, Ablim1, Slco1b2, Tmem185b, Drc3,
Bckdha, Timm10b, Isoc2b, Dync2i1, Fam120c, Farsb, Anxa7, Apoa4, Zng1a, Serf1, Serpina7, Slc25a13, Sppl2a, Mink1, Necab3, Smim20, C2cd2l, Wdr43, Nipsnap1, Tubb2a, Lztfl1, Vipr1, Mt2, Trmt61a, Ube2e3,
C1qtnf1, Dnajc12, Fasn, LOC102546784, Mettl15, Apoa2, RT1-S3, INF2Q, Myo10, Fabp4, Tpd52l1, Gpatch4, Polg2, Apcs, Mvd, Rpl18a, Vegfb, Fzd4, Zfp800, Bcl3, Wdr11, Ppcdc, Vps37a, Chmp1b, Tfdp2,
Pold2, Arap1, Coa5, Slc1a2, Mrps18b, Cnksr3, Slc12a3, Apoa5, Impact, LOC102551473, Acadm, Mrpl50, Sulf2, Cxcl12, Ppp3r1, Prune2, Ccl9, Nol8, Wdr75, Fgl2, Prxl2c, Pter, Maf1, Rcor1, Adra1b,
Gstm2, Pdgfra, Tmem147, Atl3, Psmd14, Cd63, Cidea, Col6a3, Pxylp1, Ccdc28b, Asph, Itpr2, Hacd2, Psph, Epcam, Itga5, Il3ra, Setd2, Aco1, Ndufaf7, Ptprb, Klhl2, Steap4, Aass, Coq5,
Elp6, Cyp2j3, Psmd2, Riox2, Gprasp3, Cmbl, Rabggta, Exosc5, Hes1, Dnase1l1, P4hb, Abca4, Myo7b, Gadd45a, Wdr18, Ldhd, Gtf2h1, Slc17a1, Psma2, Fbxo21, Il7, Tsc22d1, Eif3c, Trub1, Dsg2,
Det1, Ogdh, Zfp455l1, Myo1c, Abtb3, Nsmce1, C8h11orf65, Cpq, Exosc9, Gpx2, Cobl, Ctdsp2, Lpl, Zfp655, Itgal, Acsl3, Psat1, Nudt16, Mycl, Eef1akmt1, Nap1l1, Bnip1, Nars1, Commd6, Ltv1,
Otub2, Styxl1, Xdh, Aqp9, Upb1, Acadsb, Arap2, Zfp512b, Csgalnact1, Piezo1, Rab30, Oaf, Pex39, Rnf39, Atp6v1c2, Cklf, Ap3m1, Ipo4, Tmem120a, Cystm1, Mmachc, Prpf4b, Foxp2, Cd1d1, Ccnd1,
Pbx1, Tefm, Cdadc1, Acad11, Acbd4, Maob, C1galt1c1, Rtn4ip1, Pmm1, Smc6, Slc16a1, Rab38, Cfhr4, Mpeg1, Tmem263, Castor2, Uri1, Lpgat1, Agtrap, Dnajb1, Phf19, Large1, Dnajc3, Nfya, Sez6,
Ocln, Mettl16, Gde1, Txnl1, Tnfsf13, Fubp1, Mtmr7, Fgr, Bcl2l14, Aqp3, Tomm5, Dio1, B4galt6, Acadl, Grin2c, Ly86, Arhgap5, Tp53i13, Sgf29, Sgms1, Serpinh1, Cul2, Clybl, Wsb1, Ppia,
Ctsc, Papss2, Rt1-ec2, Mgll, Serpina11, C1h11orf24, Rida, Ptprf, Twsg1, Apeh, Acot7, Slc6a7, Stom, Sorbs3, Gsap, Ak6, Saxo4, Cyp2t1, Lama3, Klf10, Nbn, Rab40b, Mmp16, Zwint, Xrcc5,
Selenop, Krt87, Gjd3, Wfdc3, Stard5, Homer2, Me3, Gpcpd1, Gamt, Coro2a, Efna1, Cd14, Jchain, Slc39a8, Pggt1b, Acot9, Ttc36, Cdkl2, Gpr146, Ccdc86, Eif2b3, Elovl1, Vldlr, C2h3orf80, Nkain1,
Ifrd1, Atox1, LOC102554026, Aamdc, Trim2, Sirt3, Prmt5, Rdh10, Raph1, Acot2, Atp1a1, Mrpl17, Lipc, Tmem38b, RGD1562890, Cgref1, Zmym1, Gstm1, Tmem14c, Fgf21, Inhbe, Aldh1a1, Eci2, Them4, Srp14,
Ptprj, C20h6orf136, Tmco4, Rabggtb, Cnst, Plekhb1, Rnf41, Cog2, Czib, Zcchc24, Ugcg, Rogdi, Tmem37, Ubfd1, Nudt13, Cyp17a1, Ptprs, Klhdc1, Nfe2l1, Mylk, Alkbh1, Stambpl1, Adh1c, Fzr1, Cyp4a8,
Pkhd1l1, Asgr1, Ephb6, Rbp7, Slc31a1, Map4k4, Miox, Yars2, Gtf3c3, Pkp4, Odc1, Slc22a1, Kcns3, Iars2, Sanbr, Phf21a, Osbpl8, Prrg4, Psmg2, Grb10, Gsdmd, Abhd4, Ndufa3, Ddah1, Nrbp2,
Ndufv3, LOC100912041, Nrxn2, Fgl1, Noc2l, Adora2b, Obp3, Xk, Coq10a, Ssx2ip, Rnps1, Sptbn2, Timm9, Gas2l1, Timm21, Pdrg1, C18h5orf63, Rsad2, Abi2, Ttc28, Gstp3, Htatip2, Dhcr7, Dnm1l, Zkscan1,
Thnsl2, Slc25a45, Vcl, Psmd6, C10h17orf58, Ppara, Srsf10, Cln3, Lto1, Ddx21, Apoa1, Lysmd2, Pdia5, Ang, Slc25a36, Adss1, Gca, Psmd3, Tma16, Ptms, Rad23a, Mybl1, Ide, Arnt2, Lyrm7,
Mapk1, Suclg1, Gpkow, Rpl26l1, Nr2c2ap, Ap1m1, Shf, Asgr2, Eif2b2, Chic1, Spink1, Mecr, Col18a1, Sik1, Gtf2b, Spsb4, Sik3, Oxsm, Rnd2, LOC290071, Tent5c, Pde4b, Grpel1, Naga, Rdh5,
Dus2, Vnn1, Nme4, Gpr155, Nt5c3b, Abhd12, Gramd1b, Pam16, Sugct, Adgrf5, Mphosph10, Morc4, Kcnab2, Igdcc3, Chek1, Spmip11, Psmb8, Dmgdh, Tbc1d1, Mlxipl, Slc17a2, Chchd6, Ggcx, Evi2b, Lrrc59,
Agxt, Pank2, Ftcd, Slc27a5, Psma7, Lyrm2, Yaf2, Spsb1, Ptgr2, Tef, Nbea, Acaa2, Hsd11b2, Tet3, GM9833, Crybg2, Slc3a2, Kat2b, Abcb1a, Eif1ax, C5h1orf50, Gpt2, Slc27a2, Slc20a2, Mppe1,
Rnf144b, C5l1, Nob1, Armc9, Asl, Foxp1, Fgf1, Pus1, Crym, Farsa, LOC102550824, Ola1, Rmdn2, Immt, LOC100910524, Rab9a, Lrp5, Sbk1, Ddx31, Ddhd2, Kif13a, Samd8, Krt23, Elovl6, Cd99l2,
Rab6a, Cd46, Gulo, Shld2, Rimkla, Abhd1, Whamm, Rara, Scfd2, Bmp4, Vwa8, Lox, Nol12, Cct2, Phkb, Hsd17b2, Slc29a1, Pon3, Colq, Rcl1, Pard3, Lima1, Phtf2, Rbfox2, Slc24a3,
Etfdh, Afg2b, Ptrh2, Chac2, Pcsk4, Bola3, Kif7, Cdk14, Tfb2m, Ccdc80, Adpgk, Bpgm, Abcc8, Ankrd46, Cpt1b, Coq3, Tcerg1, Slc22a30, Ralgapa1, Lamc1, LOC684841, Lgals3, Map3k3, Ahsg, Slc25a15,
Ca1, Rdh7, Rab3ip, Fads2, Ehhadh, Riox1, Erp44, Sirt4, Lclat1, Hip1r, LOC102552343, Cyp4f1, Dnase2b, Gramd2b, Slc22a15, Pgam5, Dact2, Lepr, Pdxp, Zscan5b, Manba, Ppp1r14c, Elapor1, Zbtb21, Arhgef19,
LOC100910237, Rab11fip4, Dag1, Hnrnpa2b1, Ildr2, Serpinf1, Fabp2, Appl1, Calr3, Krtap1-5, Ostn, Tbc1d9, Icoslg, Itih1, Chrna2, Pdk4, Acp3, SUPT3, Fbxl8, Il18, Stab2, Cnpy4, Eci1, Pck2, Cdk12,
Smoc1, Adam15, Wdr3, Clmb, Arrdc3, Cyp51, Cyp2d4, Zfp955a, Gnai3, Kif16b, Bcl11b, Serpina3m, Adig, Slc41a2, Atp6v1e1, Cpt1a, Ube2c, Bspry, Lrrfip1, Acads, Terf1, Adgra1, Prodh1, Wfdc1, Arpp19,
Gpd2, Mmd, Irak1, Nnmt, Arl8a, LOC102555928, Stard13, Thop1, Krcc1, Il1b, Decr2, Cry1, Tm7sf2, Myc, Mrm3, Akr1c14, Pfkfb1, Edem1, Ccl26, Pcdh18, Cmss1, Mier3, S1pr1, Tango2, Slc4a4,
Klf11, Igf2bp3, Npdc1, Nr3c1, Nifk, Pbxip1, Mphosph6, Rhof, Polr2e, Ca2, Msra, Abat, Tpst2, Ptprn, Slc17a3, Fga, Cited2, Hnrnpa1, Pm20d2, Serpina4, Pklr, Polg, Coro1a, Hspd1, Tmem184c,
Acy3, Rrp1, Ptges2, Cttn, Tspan7, Ptgr3, Apip, Osgepl1, Bzw2, Tsfm, Kng2, Rhbdf1, Atp5if1, C2h4orf33, Tob2, Opn3, Ptprm, Dusp6, Zfx, Ddc, Hirip3, Atp11a, Rtn4rl2, Asah1, Aqp8,
Haao, Eif4ebp1, Niban1, Creb3l3, Trpm4, Cabcoco1, Ncapd2, Hdip1, Gzmm, Paqr7, Hsp90ab1, Fzd1, Cr1l, Nucb2, Atp2b2, Zpr1, Alg8, Tex2, Gaa, Smim1, Cinp, Mrpl47, Dkc1, Upf3b, Slc2a2,
Adcy10, Hccs, Cipc, Dab1, Pgs1, Hlcs, Tmbim7, Slc22a8, Snx24, Lrpprc, Bmf, Nr2c1, Sdc2, Ifnar2, Abhd6, Ten1, Ahsa1, Tyms, Cldn3, Gnpat, Atp6ap1l, Tmsb4x, Stn1, Prox1, Serpind1,
H1f10, Pcyox1, Sorbs2, Psmc3, Stab1, Qrsl1, Chchd3, Arpc1b, Zfp423, Ptprn2, Fam149a, Tysnd1, Cdkl4, Pcbp4, Cdh2, Kti12, Axl, Rexo2, Ppl, Calcrl, Tmem127, Topbp1, Bbs2, Hsdl2, Rhob,
Hdc, Cxcl11, Mindy2, Dnajb5, Cdca7, Bbox1, Rnf126, Myrf, Tstd3, Lin7a, Rpain, Entpd5, Phlda2, Cacybp, Abcg1, Aspg, Rapgef4, Tor1aip2, Pla2g6, Eepd1, Fam117b, Mnd1, Prr5, Plin5, Zdhhc23,
Hexim1, Lix1l, Pik3c2g, Cmtm6, Eif1a, Pak1ip1, Sppl3, Prkcb, Pradc1, Cacna2d3, Hscb, Tkfc, Selp, Tcf7, Gas5, Gusb, Pfkl, Plekhh1, Lactb, Cpb2, Ca5a, Polr1d, Mpc2, Zbtb20, Prdx4,
Aldh1l1, L3hypdh, Hpgds, Klhl26, Txlng, Ces1e, Pkib, Nim1k, Slco1a4, Exosc4, Igfals, Abca8a, B3gnt2, Exosc1, Selenow, Map2k6, Rph3al, Tyk2, Coq7, Myo1b, Ghitm, Aqp7, Abhd2, Gars1, Adamts5,
Pheta1, Capg, Wipi2, Htra1, Map7, Gtf2h3, CBM2, Foxred1, Srfbp1, Hyou1, Csrp1, Bex3, Prelid2, Nutf2, Hsd17b10, Tfam, Fmo3, Gucy1a1, Awat1, Dstl1, Slc2a5, Sqle, Timm17a, Acot12, Arhgap26,
Gadd45g, Rnaseh2c, Lrig1, Emc9, Sidt1, Nfkbib, Rcc2, Itih4, Il33, Usp12, Slc12a2, Txnip, Dram1, Abhd5, Man1a2, Ssu72, Stx2, S100a9, Hdhd3, Gpc4, Faxdc2, Ppil3, Slc7a1, LOC102549726, Mga,
Hsd17b6, Gbp7, Vtn, Pde4a, Tom1l1, Osgin2, Afg3l2, Ptgfr, Gnat3, Bcl6b, Dffa, St3gal1, Tle2, Psmb10, Eif2s1, Id1, Tmed3, Rbp1, Rnase4, Tspo, Ednra, Pabpc4, Akr1c3l1, Gls2, Tsr1,
Ech1, Them7, Mtrf1, Acaca, Rhbdl3, Ankh, Chordc1, Hectd1, Rnf217, Elmod3, Mims2, Ero1b, Ucp3, Mcf2l, Fsaf1, Clpp, Mospd2, Polr3b, Arl6, Vac14, Eogt, Pgrmc2, Sorbs1, Ctsd, Gprc5c,
Kcnk5, Popdc2, Cyp4v3, Adgra3, Nceh1, Rrs1, Tp53rkb, C1qbp, Ergic1, Ctnnbip1, Orc3, Cops5, Zfp612, Cdpf1, Sardh, Nrep, Ciao2b, Pkdcc, Otud6b, Ipo11, Fabp7, Urad, Ndufaf4, Slc35a3, Akr1c3,
Hibch, Anxa4, Hacl1, Slc37a4, Gprasp2, Tgoln2, Cadm1, Hao2, Nolc1, Nup58, Cblb, Col4a5, Tmem268, Abcc6, Rtca, Wscd1, Ift25, Prxl2b, C5ar1, Asns, Ermp1, S100a10, Prss32, Tspan6, LOC134484068,
Usp10, Slc13a4, Pals2, Ywhag, Slc16a12, Apaf1, Prkaca, Sh3bgrl2, Cct8, Psma5, Tfe3, Golt1a, Ncoa7, Osbpl1a, Aldh5a1, RT1-CE5, Cyp4a3, Adam22, Tmem256, Lysmd4, Egln3, Cyp2u1, Pon2, Rmp24, Fam220a,
Il17ra, Arvcf, Ica1, Abhd11, Psmc1, Ddx39b, Apool, Mta3, Ufd1, Acadvl, Kif2a, Klrg1, Sash1, Ecpas, Hyal3, Man1a1, Arih1, Rapgef5, Sars1, Xtbd1, Psmc5, Cpsf6, Nav2, Apom, Setd4,
Polr2f, Gart, Zfp202, Tead1, H6pd, Morf4l1, Sumf1, Reep6, Cct6a, Ecm1, Ppan, Ergic2, Zfp503, Nabp1, Rars2, Qpct, Gar1, Dph5, Creb3l1, Nags, Acacb, Erc1, Esm1, Pdhx, Hmgcs2,
Tm7sf3, Snx21, Cdh17, Plin2, Lcat, Nagk, Cmtm8, Dpys, Micall2, G6pc3, Dpy19l3, Pnpla8, Neu2, Mrpl40, Nr1i3, Angptl4, Rbpms, Znrf2, Aldh1a3, Sec63, Ugt2b1, Serinc2, Trmt10b, Stac3, Psmb4,
Cd37, Nme3, Prmt7, Tsen15, Flywch2, Ermard, Meis1, Ift57, Zyg11b, Fads3, Antxr2, Trib3, Slc6a6, Tnfrsf1b, Pno1, Fndc3b, Psmb7, Cyyr1, Hes6, Arpc5l, Hadha, Arhgef28, Sgcb, Usp11, Mlh1,
Macrod2, Atad3a, Cxxc5, Msh3, Zfp787, Cyp39a1, Sema3c, Tceal1, Mgat1, F5, Dtd1, Cep76, Lap3, Slc23a2, Pth1r, Glrx2, Neurl4, Epha3, Rcan1, Ifngr2, Aldh1b1, Tbc1d2, Gtf2h2, Smad7, Tab3,
Atf5, Bbs4, Slc38a3, C2h4orf46, Ppme1, Gpr108, Synm, Slc25a38, Alg12, Pik3cb, Aco2, Cpt2, Angptl3, Mbnl1, Extl1, Colec12, Ugt2b15, Prkab1, Tfpi, Polb, Pm20d1, Fundc2, Zfp672, Cbx1, Smim24,
Ubxn2a, C1rl, Pla2g4a, Ikbip, Sdc1, Srd5a3, Arhgap1, Slc4a1, Bet1l, Paqr9, Acat1, Klkb1, Tmem163, Mme, Tsku, Zdhhc2, Mdfic, Adamts7, Tcn2, Ccl5, Cpsf3, LOC100912469, Rpl23a, Pxdn, Rxrg,
Eppk1, Ndst2, Cth, Ftsj3, Dpp7, Hdgfl3, Trappc2, Pank1, Hgh1, Sun2, Enpp1, Rnf213, Ccdc17, Ppp2r1b, Idh3a, Sft2d2, Slc60a2a, Ccdc66, Lss, Fmo1, Acmsd, Dhrs4, Lactb2, Lpcat3, Ctf1,
Hpf1, F2r, Slc45a3, Coq8a, Dab2ip, Slc13a5, Fdps, Fgfr4, Ddx18, Slco1a6, Sec24d, Pdcl3, Mgme1, Frmpd4, Gbgt1, Fbxl4, Idi1, Fgfr3, Gfod2, Fitm2, Plce1, Acsf3, Ppp1r14a, Tmem106b, Usp46,
Irx1, NUDT10, Hadhb, Cul3, Myadm, Akap7, Gosr1, Fgfr2, Hipk2, Dpyd, Slc27a1, Mafk, Ptbp2, Asah2, Bicdl1, Duoxa1, Myo18a, Dlc1, Usp14, Serpine2, Slc15a3, Pdzph1, Esrrg, Psmb2, Pdgfrb,
Mybbp1a, Idua, Nherf1, Psmd1, Ift122, Slc46a1, Top1, Decr1, Adgrl1, Gm2a, TIC1, Brix1, Scnn1b, Nt5e, Dao, Aoc1, Psma6, Bop1, Ppp2r2d, Chn2, P2ry2, Gemin8, Apon, B2m, Id4, Baz1a,
Angptl6, Bbs7, Nup37, Insig2, Clec9a, Ctps1, Tram1, Ltc4s, Srpk1, Ackr4, Dap, Slc17a4, Mrpl55, C4bpb, Kmo, Agtr1a, Rpf2, Tacc2, Clec2d2l2, Magee1, Abcg2, Mkrn1, Myo5b, Avpr1a, Fam89a,
Nfyb, Cyp3a9, Slc25a48, Polr1f, Cript, Rrp15, Mrpl24, Ppard, Nsa2, Ifitm3, Grm8, Mup4l1, Miga2, Enpp5, Slc25a29, Ripply1, St6gal1, Coq2, Cd276, Ipo5, Nfib, Kgd4, Gask1b, Tcirg1, Samm50,
Cyfip2, Nol3, Mcrip2, Fads1, Stard3nl, Ciz1, Pik3ap1, Map4k2, Sdf2l1, Kdr, S100g, Scarb2, Siral2, Npepl1, Wdr89, C1S1, Adgrg2, Slc43a1, Mrpl51, Tbc1d31, Acsf2, Nrtn, Mrps2, Zdhhc13, Psmg3,
Pdp2, Pcp4l1, Wipi1, Vma12, Adsl, Pdcd4, Ctse, Acot3, Tusc3, Spata24, Gstm3, Rnd3, Hgs, TPRGL, Zranb3, Selenbp1, Pop7, Crot, Ypel3, Aldh2, Fastkd2, Anapc11, Cxhxorf38, Rtn4rl1, Cyp2j4,
Siae, Emc6, Nol6, Txnrd3, Pus3, Mterf4, Gfra3, Axin2, Gpr162, C2cd2, Psmc4, Pelo, Hsph1, Ahctf1, Comtd1, Sec61a1, Psmb3, Naa20, Nfil3, Qprt, Ddx28, Ociad2, Orc4, Ptprk, Cops3,
Gstk1, Igfbp3, Slco2b1, Ier3, Tpp2, Smim22, Mesd, Smco4, Fgf13, Lipe, Mpc1, Mrpl16, Tnfrsf12a, Cnpl, Rnf31, Mef2d, Rbpms2, Timcc, Rassf5, Ppp4r1, Psmd13, Ifit2, Nectin3, Foxj2, Sestd1,
Gclc, Adra2b, Zeb2, Slc25a23, MUP8, Ca7, Alpl, Ano9, Slc22a23, Cldn25, Kif21a, Lrp3, Pex11a, Por, Ppcs, Adh4, C8b, Abhd3, Sel1l, Cfi, Evl, Txnl4b, Igfbp1, Qsox2, Pkp2,
Gne, Ppp1r21, Mgat2, Eif2s2, Slc2a1, Mtmr11, Impa2, Cyp4f6, Rad50, Grtp1, Apoc3, Casp4, Eid2, Calml4, Foxo1, Lman1, Tmem219, Rarres2, Ino80c, Tlcd4, 2610008E11Rikl, Mbd2, Pcsk6, Pdia3, Tmem38a,
Nrp1, Chkb, Riok3, R3hdm2, Dctn4, P2ry14, Asf1a, Slc30a10, Vps37b, Ldha, Slc13a2, Nop58, Apln, Nt5dc1, Itga1, Akap1, Rbbp8, Pctp, Dgat1, Aldh1l2, Gmps, Praf2, Pex16, Inmt, Clec14a,
Atoh8, Etv6, H2ax, Mbl1, Nop16, Thnsl1, Irs1, Thumpd3, Cox14, Fam20b, Sik2, Trim37, Sh3glb1, Tbl1xr1, Aadac, Zfp322a, Snrpd1, C11h21orf91, Amacr, Sphkap, Abcc9, Tyro3, Cct3, Alcam, Gin1,
Tmem176a, S100a8, Gmpr2, Acot1, Cyp4a1, Tmem260, Mipep, Baat, Phlda3, Nsfl1c, Me1, Epn2, Mreg, Dhdds, Mknk2, Exosc3, Slc25a20, B4galt1, Tnfrsf9, LOC102550606, Neurl1, Isyna1, Apex1, Cfhr1, Mlec,
Kntc1, Rnf5, Hmgcs1, Wdr45, Fam13c, Map1s, Phgdh, Nip7, Cmya5, Psma4, Laptm5, Scrn2, Eeig1, Nfat5, Jrk, Lst1, Pxdc1, Wdr12, Vdac2, Bmp8a, Nupr1, Cdkn1c, Gpsm3, LOC100910558, Serpinf2,
Gmfb, Crybg3, Smarca2, Cds1, Tm9sf3, Hmgcr, Olr59, Tmem150c, Plcg2, Acvr1c, Gas6, Zfp385a, Smtn, Dixdc1, Glrx3, Dpt
